IFIT5
Homo sapiens, Harmonizome dataset CM4AI KOLF21J CRISPRi Gene Perturbation Atlas

interferon-induced protein with tetratricopeptide repeats 5.  (NCBI Entrez Gene Database, 24138)

Set type: gene perturbation
Association: gene-gene perturbation associations by differential expression of gene A following perturbation of gene B
Measurement: gene expression by RNA-seq

Increased expression (200):
RAB41, MYO7B, CARD16, RXFP3, SLC46A3, CABP4, PRODH2, ZNF560, CSMD3, NAPSA, SELPLG, PTTG2, FAM3D, P2RY6, SLCO1B3, OR5P3, TMPRSS11F, SLFN11, ZACN, OLIG1, ASB10, TLX2, KCNE1, HBM, TSHZ1,
REM2, OIT3, PITX2, ISLR2, ANKRD30A, LCN12, GNAT3, GABRA1, C19orf67, SHCBP1L, GIMAP4, TNIP3, SLC39A4, SLC39A2, SPRR1B, OR14A2, SPMAP1, ST6GALNAC2, CCER2, ACER1, STX11, SPATA31C1, CATSPERH, FMO2, TAF9B,
MCHR1, OR10H5, STPG3, H2BW1, ODAPH, CCN3, H3-5, VSIR, SEPTIN14, ELFN2, TBC1D3L, MYEOV, XKR3, C1QTNF9, C1QL2, MIP, ADGRG1, IL6, TEX101, CLDN9, TLE6, GLIPR1L2, VCX3A, TSPAN8, SPATA25,
ZNF705A, ZNF705D, GATA1, GATA3, LGSN, IL1R2, KLHL33, CDCP2, RAD21L1, FAM177B, TRADD, SPATA2, CPA4, APOC2, PSKH2, GABRR1, P2RY13, ADAM7, GOLGA6A, KLHL41, OR56A4, OPRK1, CRYBB3, SPATA31E1, QNG1,
CDHR4, SCML4, KLF9, ALOXE3, VWA7, CLEC4A, FAIM2, ERVV-1, LRRN4, TTC24, GOLGA8M, GALNTL5, ART1, BCL2L15, CA5A, OTOP1, SLC22A24, ZCCHC12, KLK15, SLC31A2, ABCB1, CLEC9A, SPHKAP, CRHBP, SLC36A3,
APOF, CYP2C19, OR10G3, FGF17, LRRC32, CLEC7A, PRSS57, STMND1, DHRS7C, GLT6D1, ABCA13, SAP130, TMIGD2, NKPD1, POU3F3, TTC36, ERICH4, FNDC8, MAGEA12, RTN4RL1, NXPH3, NANOGP8, MED11, GLRA1, XRN1,
OSBP2, RERE, PDK3, IST1, MTHFD1L, GPM6A, RASEF, CDCA7L, PRKD3, CD276, C17orf113, CIMAP2, SMARCAL1, SSH1, WDR47, KCNK10, CBFA2T3, UPK3B, PIK3R6, JADE2, ATF6B, SHLD2, OSBPL11, IL17REL, AKAP13,
FAM53C, DIRAS1, CALU, NID2, EXOC2, MORN4, KLF15, ENPP5, DCUN1D3, TOR2A, PYROXD1, H3C11, NPIPB13, STK24, CFAP91, SNAPC1, RIOX2, A2ML1, RAB15, TMEM106B, B9D2, ADAMTS1, MTBP, XKR6, PPARGC1B

Decreased expression (110):
- C17orf114 (chromosome 17 open reading frame 114)
- ABI3BP (ABI family member 3 binding protein)
- FAM216B (family with sequence similarity 216 member B)
- SLC22A9 (solute carrier family 22 member 9)
- ZNF763 (zinc finger protein 763)
- BLOC1S3 (biogenesis of lysosomal organelles complex 1 subunit 3)
- ICAM1 (intercellular adhesion molecule 1)
- COPB2 (coat protein complex I subunit beta 2)
- LPO (lactoperoxidase)
- ANPEP (alanyl aminopeptidase, membrane)
- GPR179 (G protein-coupled receptor 179)
- ADAM21 (ADAM metallopeptidase domain 21)
- GABRG1 (gamma-aminobutyric acid type A receptor subunit gamma1)
- GALNT15 (polypeptide N-acetylgalactosaminyltransferase 15)
- FABP12 (fatty acid binding protein 12)
- FBLN7 (fibulin 7)
- LIN37 (lin-37 DREAM MuvB core complex component)
- DUSP29 (dual specificity phosphatase 29)
- EPOP (elongin BC and polycomb repressive complex 2 associated protein)
- LY6H (lymphocyte antigen 6 family member H)
- IMPG1 (interphotoreceptor matrix proteoglycan 1)
- ALG10B (ALG10 alpha-1,2-glucosyltransferase B)
- MYT1 (myelin transcription factor 1)
- FPR1 (formyl peptide receptor 1)
- FAM240C (family with sequence similarity 240 member C)
- TRIM17 (tripartite motif containing 17)
- WNT3A (Wnt family member 3A)
- TMEM151A (transmembrane protein 151A)
- SLC15A5 (solute carrier family 15 member 5)
- NPSR1 (neuropeptide S receptor 1)
- SHOX (SHOX homeobox)
- NTSR1 (neurotensin receptor 1)
- CERKL (CERK like autophagy regulator)
- IL21R (interleukin 21 receptor)
- CLEC4C (C-type lectin domain family 4 member C)
- POU4F1 (POU class 4 homeobox 1)
- XG (Xg glycoprotein (Xg blood group))
- SOSTDC1 (sclerostin domain containing 1)
- LRRC3 (leucine rich repeat containing 3)
- ZAR1L (zygote arrest 1 like)
- TMEM132D (transmembrane protein 132D)
- PRH2 (proline rich protein HaeIII subfamily 2)
- GFI1B (growth factor independent 1B transcriptional repressor)
- APOM (apolipoprotein M)
- DIPK2A (divergent protein kinase domain 2A)
- PRR19 (proline rich 19)
- KRR1 (KRR1 small subunit processome component)
- SLC25A20 (solute carrier family 25 member 20)
- COL6A6 (collagen type VI alpha 6 chain)
- CDC20B (cell division cycle 20B)
- NADK2 (NAD kinase 2, mitochondrial)
- TAB1 (TGF-beta activated kinase 1 (MAP3K7) binding protein 1)
- CD247 (CD247 molecule)
- WDFY1 (WD repeat and FYVE domain containing 1)
- ZYG11B (zyg-11 family member B, cell cycle regulator)
- SOX15 (SRY-box transcription factor 15)
- DSCAM (DS cell adhesion molecule)
- CACNB3 (calcium voltage-gated channel auxiliary subunit beta 3)
- GABARAPL2 (GABA type A receptor associated protein like 2)
- UCP2 (uncoupling protein 2)
- BMX (BMX non-receptor tyrosine kinase)
- FAM24B (family with sequence similarity 24 member B)
- UPK2 (uroplakin 2)
- PITPNM3 (PITPNM family member 3)
- DLEC1 (DLEC1 cilia and flagella associated protein)
- TMEM267 (transmembrane protein 267)
- APLF (aprataxin and PNKP like factor)
- AP3S2 (adaptor related protein complex 3 subunit sigma 2)
- IGDCC3 (immunoglobulin superfamily DCC subclass member 3)
- LEAP2 (liver enriched antimicrobial peptide 2)
- BANF1 (barrier to autointegration nuclear assembly factor 1)
- PLEKHJ1 (pleckstrin homology domain containing J1)
- MYLK3 (myosin light chain kinase 3)
- TMEM69 (transmembrane protein 69)
- LRR1 (leucine rich repeat protein 1)
- AEBP1 (AE binding protein 1)
- CISD3 (CDGSH iron sulfur domain 3)
- EMG1 (EMG1 N1-specific pseudouridine methyltransferase)
- ACSL6 (acyl-CoA synthetase long chain family member 6)
- CATSPERE (catsper channel auxiliary subunit epsilon)
- CITED4 (Cbp/p300 interacting transactivator with ED-rich tail 4)
- ZNF730 (zinc finger protein 730)
- ARHGAP17 (Rho GTPase activating protein 17)
- PPTC7 (protein phosphatase targeting COQ7)
- TIAL1 (TIA1 cytotoxic granule associated RNA binding protein like 1)
- LRRC4 (leucine rich repeat containing 4)
- PLK5 (polo like kinase 5 (inactive))
- KCNA3 (potassium voltage-gated channel subfamily A member 3)
- GPR162 (G protein-coupled receptor 162)
- C1orf87 (chromosome 1 open reading frame 87)
- GNG10 (G protein subunit gamma 10)
- MED7 (mediator complex subunit 7)
- LAMA1 (laminin subunit alpha 1)
- MAPK8IP3 (mitogen-activated protein kinase 8 interacting protein 3)
- INPP5F (inositol polyphosphate-5-phosphatase F)
- STAP2 (signal transducing adaptor family member 2)
- UEVLD (UEV and lactate/malate dehyrogenase domains)
- HADHB (hydroxyacyl-CoA dehydrogenase trifunctional multienzyme complex subunit beta)
- GPR27 (G protein-coupled receptor 27)
- ALG5 (ALG5 dolichyl-phosphate beta-glucosyltransferase)
- MAGEF1 (MAGE family member F1)
- ZNF630 (zinc finger protein 630)
- PIGQ (phosphatidylinositol glycan anchor biosynthesis class Q)
- CCDC73 (coiled-coil domain containing 73)
- LBP (lipopolysaccharide binding protein)
- RUMY2 (RUMY family member 2)
- S100PBP (S100P binding protein)
- TUBB3 (tubulin beta 3 class III)
- IFT122 (intraflagellar transport 122)
- XBP1 (X-box binding protein 1)
